Organism: Rattus norvegicus
Source: Enrichr library Disease Perturbations from GEO
Set type: genes differentially expressed in disease samples or models against controls
Resource: http://www.ncbi.nlm.nih.gov/geo/

Up-regulated or higher (351):
Acly, Acp5, Actg1, Ahnak, Akap12, Akap8, Akr1a1, Ankrd1, Anxa2, Anxa5, Apoe, Aprt, Arf1, Arf4, Arf6, Arpc1b, Arpc5l, Arsb, Atp1b3, Atp2a1, Atp6ap1, Atp6v0c, Atp6v1a, Atp6v1b2, Atp6v1d,
Atp6v1f, B2m, Bglap, Bgn, Bloc1s2, Bsg, Btg1, C1qb, C1r, C1s, C4b, Calm2, Canx, Capg, Cbfb, Cd200, Cd24, Cd37, Cd48, Cd53, Cd59b, Cd63, Cd74, Cd79b, Cd81,
Cd9, Cdo1, Cfd, Ckb, Clta, Cltc, Clu, Cma1, Col11a1, Col1a1, Col1a2, Col2a1, Col3a1, Col5a1, Col5a2, Comp, Cpa3, Cpe, Cpq, Mcpt1, Crip2, Crlf2, Crtap, Cst3, Cstb,
Ctsb, Ctsc, Ctsh, Ctsk, Ctsl, Ctss, Cxcl14, Cyba, Cyfip2, Dab2, Dad1, Dcn, Ddx39b, Ddx3x, Dgka, Dnm1, Eef1a1, Eef1g, Eef2, Egr1, Eif2s3, Eif3b, Eif4g2, Eif4h, Emp1,
Eno1, Erp29, Ezr, Fabp4, Fau, Fcgrt, Fn1, Fstl1, Fth1, Fuca1, Fyn, Gabarap, Gas6, Glul, Gnai3, Gns, Gpc1, Gpx3, Grn, Gusb, H19, Hmox1, Hnrnpa2b1, Hnrnpa3, Hnrnpf,
Hnrnpk, Ibsp, Ifitm3, Igh-6, Ighg1, Ints6l, Itm2b, Itpr3, Lck, Ldha, Lgals3, Lipa, Litaf, Lmna, Kiaa0040, LOC100361259, Iglc1, LOC100362049, LOC100362110, LOC100362543, Rps24l7, LOC100363671, LOC100364212, Rpl19l4, RT1-CE15,
LOC100365094, LOC100366233, RT1-T24-4, LOC361942, LOC366772, LOC499182, LOC683399, LOC687048, Rpl32l3, Rpl23a-ps20, Loxl1, Lum, Man2b1, Map1lc3a, Mcm7, Mcpt10, Metrnl, Mgp, Mgst1, Milr1, Mmp13, Mmp9, Morf4l2, Mrfap1, mt-Co2,
Mt3, Myadm, Myh4, Myl1, Myl12b, Myl6, Ndrg4, Neb, Nfkbia, Ninj1, Nme2, Ca2, Oaz1, P4hb, Nupr1, Papss2, Pcna, Pcolce, Pfn1, Pgam1, Pigl, Pitpna, Plod2, Pmepa1, Ppia,
Ppib, Ppp1cb, Ppp1cc, Ppp2r5a, Ppt1, Prdx1, Prss35, Psap, Psme1, Pth1r, Ptma, Ptov1, Pvalb, Rab11fip3, Rack1, Rcn3, Rpl8l1, Hmgb2l2, RGD1562409, Rpl12l2, RGD1564318, Rhob, Rpl10, Rpl10a, Rpl11,
Rpl12, Rpl13a, Rpl14, Rpl15, Rpl17, Rpl17-ps1, Rpl18, Rpl18a, Rpl19, Rpl21, Rpl22, Rpl23, Rpl24, Rpl26, Rpl27, Rpl27a, Rpl28, Rpl29, Rpl3, Rpl30, Rpl31, Rpl35, Rpl36, Rpl37, Rpl4,
Rpl41, Rpl5, Rpl6, Rpl7a, Rpl8, Rpl9, Rplp0, Rpn2, Rps10, Rps11, Rps12, Rps15, Rps15a, Rps16, Rps17, Rps18, Rps19, Rps2, Rps21, Rps23, Rps25, Rps26, Rps27a, Rps3, Rps3a,
Rps4x, Rps5, Rps6, Rps7, Rps8, Rps9, RT1-Ba, RT1-CE12, RT1-CE16, RT1-Cl, RT1-Da, RT1-Db1, RT1-A, S100a10, S100a4, Scamp2, Scd, Sdc4, Sdcbp, Sec31a, Sec61b, Selenop, Serpine2, Serping1, Serpinh1,
Sfrp4, Slc12a7, Slc25a17, Slc25a5, Slc29a1, Slfn2, Sncg, Snrpel1, Sparc, Sparcl1, Spp1, Srpx, Srsf11, Srsf5, Stmn1, Tcn2, Tfrc, Thbs4, Thrsp, Timp1, Timp2, Tjp1, Tmed10, Tmed2, Tmem59,
Tmsb10, Tmsb4x, Tnnc2, Tns3, Tomm6, Tpsab1, Tpsb2, Tpt1, Tsc22d1, Tspan3, Tuba1c, Tubb5, Txnip, Uba52, Ugt1a7c, Use1, Vat1, Vcam1, Vim, Vmp1, Xdh, Ywhab, Ywhae, Ywhaz, Zfand6,
Zfp36l1

Down-regulated or lower (249):
Defa5, Septin5, Spr, Aldoa, Ccnd2, Rsad2, mt-Nd5, Tmod1, Ptn, Mgst3, Mybpc1, Arf5, Atp2a2, Atp2a3, Nrgn, Tuba4a, Cacna1s, Cyc1, Atp5mc1, Myl11, Plk1, Nrp1, Bnip3l, Acadl, Stmp1,
Alas2, Tln1, Eln, Myl12a, Tcap, mt-Cytb, Ratnp-3b, Flot2, Furin, Dnaja4, Ndufv2, Hmbs, Ndufb5, Hist1h2af, Ldb3, Smim5, Got1, mt-Nd2, Snrnp70, Tle5, Becn1, Hbbl1, Acaa2, Actb, Usp19,
Atp5mc2, Uqcr11, Arrdc1, Pcbp4, Cryab, Hspb6, Pf4, C7h22orf23, Ndufb9, Arl4a, Vdac1, Paics, Prg2, Cnn3, Pygm, Rmdn3, Pabpc4, Gapdh, Rps29, Mylk2, Txn2, Tpi1, Ldhb, Amd1, Grina,
Cpd, Slc16a3, Ndufb4, Hadha, Des, Basp1, Lgals9, Ndufs7, Ceacam4, Dlat, Churc1, Myh1, Acadm, Asb2, Ndufa5, Ndufb2, Ndufa9, Triobp, Cox5a, Uqcrfs1, Np4, Atp5pb, Ccnd3, Ndufa8, Slc25a11,
Tecr, Pkm, Cited2, Capn6, Gpx1, Atp5f1e, Atp5f1c, Ywhah, Hspb1, Ndufs6, Padi4, Natd1, Pttg1, Lgals1, Fxyd1, Cox5b, Ndufb8, Slc25a4, Tnk2, Lypd8l1, Hadhb, Selenow, Myl2, Hmga1, Slc25a3,
Gpx4, Ckmt2, Ckm, mt-Co1, Rpsa, Bud31, Casq1, Mmp14, Csrp3, Cox6b1, Mdh2, Pfkm, Myl6b, Prdx2, Trim54, Nme1, Mpc1, Atp5po, Npepps, Ttc3, mt-Co3, Ubc, Sys1, Dkc1, Gstm2,
Tnni1, Epb41, Rhd, Ybx3, Prdm2, Lta4h, Myh2, Tnnt3, Alad, Flnc, ZH16, Scn1b, Tmem259, Hbb-b1, Tnrc6b, Myl3, mt-Nd1, Gata1, Ak1, Atp5pd, Nup210, Dlst, Cpt1b, Gng10, Mcm6,
Notch1, Kctd13, Rps14, Coxfa4, Mif, Cacna2d1, Gabarapl2, Alox15, Bacc1, Cox4i1, Eef1a2, Tor1aip1, Tuba1a, RT1-A2, mt-Nd4, S100a8, Atp5f1b, Prdx3, Myh3, Acta1, Mapk3, Gda, Ftl1, Ppp1r15a, B4galt6,
Myh7, Celf1, Ucp2, Rnase3, Atp5f1d, Ca3, Postn, Fn3k, Myh6, Pdk2, HBA1, S100a9, Cox6a2, Pkia, LOC257642, Ppp1r1a, Mfn2, Smarcd2, Fabp3, Slc4a1, Pomp, Ybx1, Cox8b, Srgn, mt-Atp6,
Hspa8, Idh2, Ndrg2, Csde1, Actn2, Sh3kbp1, Eif5b, Nfix, Slc7a5, Itga2b, Adissp, Tnn, Ubb, Aldh1a1, Ago2, Mdh1, Slc25a51, Cdc37, Ptp4a2, Zfp106, Dapk2, Bin1, Pdlim1, Asph

Gene set: Fracture of femur C0015802 rat GSE1371 sample 278
Study: GSE1371
